Set: FGF3
Species: Homo sapiens
Database: Harmonizome dataset CM4AI KOLF21J CRISPRi Gene Perturbation Atlas
Description: fibroblast growth factor 3. The protein encoded by this gene is a member of the fibroblast growth factor (FGF) family. FGF family members possess broad mitogenic and cell survival activities and are involved in a variety of biological processes including embryonic development, cell growth, morphogenesis, tissue repair, tumor growth and invasion. This gene was identified by its similarity with mouse fgf3/int-2, a proto-oncogene activated in virally induced mammary tumors in the mouse. Frequent amplification of this gene has been found in human tumors, which may be important for neoplastic transformation and tumor progression. Studies of the similar genes in mouse and chicken suggested the role in inner ear formation. [provided by RefSeq, Jul 2008] (NCBI Entrez Gene Database, 2248)
Set type: gene perturbation
Association: gene-gene perturbation associations by differential expression of gene A following perturbation of gene B
Measurement: gene expression by RNA-seq

Increased expression (255):
STKLD1, TBX15, MYBPC3, GSTM5, GJB3, UCP1, MTTP, SLC22A13, LYVE1, CD300A, GDNF, OLFM4, PNMA5, SOX18, CD5, SLC5A1, NPAP1, FGD2, OR52H1, ALOX15, CD1C, PRELP, PGAM4, TNNI2, MILR1,
ASPA, C19orf67, GPR21, PGBD4, LUZP4, STEAP4, SLC10A6, BOLA2, DNAH2, FGF7, RNASE6, CYP4B1, SOST, RBP4, TRPC5OS, VSX1, TNFAIP6, ZNF556, FSCN2, RGPD4, MROH6, OC90, COL15A1, PNOC, HBZ,
FAM216B, SLC37A2, FXYD3, LOC124901872, H2BC1, CCER2, MYH4, MGAT4D, FMOD, CEACAM6, FCMR, SPATA22, OR51M1, ARMCX5-GPRASP2, KHDC1L, H3-5, PLAAT2, SPMAP1, TMEM278, STRIT1, NOTCH2NLB, CD8B2, CTXND1, SERTM2, PPDPFL,
CHCT1, ITPRID1, CGB3, TBX10, ARL14EPL, GATA2, RAB44, RS1, OR2A1, LOC390937, OR2A25, FAM153A, MEP1B, P2RY2, NDRG1, CFHR4, SIX3, RHOXF2, C4orf17, PRDM7, WDR93, SOAT2, OOSP1, TACR2, S100G,
C1QTNF9, PGC, LRIT3, PTP4A1, CD79A, RNF17, CD22, TRIM50, PPP1R14D, LRRC46, TFAP2A, CABP5, NLRP14, P2RX1, KLK15, TCF21, PRSS53, FBXO40, ACKR2, PLGLB1, PAGE2B, SCN3A, TTC16, PPEF2, POTEE,
LRRC43, PCDH12, GAB3, CBX8, CLEC4D, APOC3, IRGM, SLC52A1, BPIFB4, CGB2, RNASE11, LCN9, CGB7, CPSF4L, ARR3, KLHL6, BCO1, CLEC7A, MS4A1, KISS1, FUT7, ZC2HC1B, CEACAM21, ETV3L, IL37,
ANGPTL3, KCNJ15, HEPACAM, ADAM20, CFAP126, AOC1, CLEC18B, NLRP4, CFP, GOLGA8M, CD33, GPD1, CACNG3, ASCL5, NLRP6, SLC36A2, CYTH4, CD86, CLCA2, OR11G2, SH2D1B, CD80, OR14A16, THBD, GLT6D1,
LHX5, VSTM1, CHAT, MAP7, HHAT, BTC, DNAAF8, RNF145, ALPK2, ZMYND19, AKAP11, FBXL7, MED12L, TTC21A, MUC19, GPATCH2L, FANCC, RIOK2, CEP192, LAMC1, NOL3, TGIF2, MGST2, PBK, NPTN,
KCTD5, TRAIP, R3HDML, NUDT18, MERTK, RIN1, C2CD2L, FGF18, PLCXD3, ILDR2, PCDHGC3, CCDC9B, SLC9A3, CPLX1, PCNT, PTGER4, IGFBP3, ABCG4, SULT1A1, SOX5, ZSCAN25, NR2C1, EWSR1, ZNF750, SLC34A2,
SYN3, MAPK6, ZNF300, NEIL2, TCEAL9, SYT6, ANK3, EHD1, CEP350, PLOD1, TLE5, RBM43, H2BC11, DGAT1, THBS4, TTC39C, CCDC137, TRAF1, EEFSEC, ZRSR2, SDCBP2, USP46, CNOT6, LIN7A, NHERF2,
CCNG1, TEK, RACGAP1, ZNF329, PAK1

Decreased expression (125):
THSD8 SERPINE1 CXorf65 FLI1 ASMT CXCL1 B3GALT2 DLL4 ADAT1 B3GNT3 TNFSF9 SERTM1 TMEM184A ASCL3 DNAJB7 CD200R1L SEZ6 CFAP99 H3-7 ACP4 MPIG6B SPACDR HAO2 STX11 MYZAP
TMPRSS4 SPATA21 KDM4C TTC7A OR2A12 CLIP4 GAPDHS TICAM1 PIK3C2G SBDS VWA7 FAM222A GABRQ DES LRRC9 CRYBA4 WBP2NL SIAH3 EPN3 APOB ABLIM3 SERPINB3 TRHR DEGS2 PPARGC1A
SLFNL1 ANKRD18A SLC10A1 SUMO4 HPD APOBEC3B SPA17 USP27X RBM3 LRCH4 EIF4EBP2 PCDH15 TRAFD1 FLYWCH1 MRPS31 RBM38 ANKRD13C ZNF579 SLC26A3 DYNLT3 GFRA3 DIRAS1 PGCKA1 ERBIN ZHX3
CCNE2 SENP8 MADCAM1 LMNTD2 C2orf72 LDHAL6A WASHC5 ZFC3H1 SNAP23 FBXO30 STOML2 PRRC2C SND1 BIK APOBEC3C STOML1 OVCH2 RLN1 INSL3 NDC80 KANTR IGSF1 IL4R PDCL3 CCDC178
CRYAB TOMM40L DNAH5 SMNDC1 ATP5F1E RNF166 THAP7 FSBP ZFP41 UNC119 EIF4E2 TMED7 HSPA5 SDCBP UQCRH MPV17L METTL23 GLMN KATNA1 GALNT10 PDE10A SUCLG1 DNTTIP1 METAP2 GFOD1
